Organism: Homo sapiens
Source: Enrichr library LINCS L1000 Chem Pert
Set type: genes differentially expressed after treatment with a drug or compound
Resource: https://clue.io/

Up-regulated or higher (198):
GPRC5A HSPA4L ZFP36 SENP6 GADD45B PLK2 NET1 CD55 TAF7 FRS2 CYLD PPP1R15A MTF2 DUSP1 HBEGF PELI1 SPRY1 HSPA6 NXF1 HSPH1 SOS1 BEX3 GADD45A KLK11 INPP1
CSRP2 GUSBP11 GTF2B SNAI2 SERPINE1 TJP2 CXCR4 ZBTB43 ATP6V1G1 DNAJA1 ZNF292 DDIT3 C21orf91 CADM1 HMOX1 RGS2 P4HA2 FNBP4 HOXB6 ANKRD12 SPINK1 SDC2 KLK6 BAG3 ARAP2
ARID4B PPM1D RYBP ATF3 SEC61B TUFT1 KRT23 ELL2 MCL1 IER2 ZNF91 CXCL2 RBBP6 EIF2AK3 RB1CC1 PHLDA1 TSC22D2 CTH ST7 CDKN2AIP ZNF274 DENND1B YTHDC1 RASGRP3 KLK10
FOSL1 SEC62 IL6 TEX10 MXI1 SIK3 IFRD1 ZNF165 RIOK3 NR4A3 CHORDC1 KLF5 RBM34 ZNF468 ATF4 IL11 NR4A2 SIX2 CPM STAM HSPA1A DNAJB2 EGR3 RRAGD TCEAL9
WAC KLF4 PTEN TPBG SIRT1 EGR1 SERPINH1 MCOLN1 DDAH1 KLK5 RGS1 DUSP5 NEU1 PSPC1 SNX11 FBXO28 TWIST1 WAPL JUN FOS GAL S100A2 GABPB1 TUBB2A SERTAD2
TAF1D KLHL24 ATF7IP ARMCX3 KDM5B SNAPC1 STX3 UBXN7 ISG20 OSER1 GAB2 ZNF331 DUSP6 TSC22D3 KLF6 FOSB H2BC8 MT1E IGL SATB1 IER5 GEM SPAG9 SPATS2L GNAS
KDM3A RHOB ZNF473 MAFF ADM NR4A1 PPIF BTG1 DNAJB1 HES1 CXCL13 CHIC2 HERPUD1 MED17 UPP1 AOC1 MT1X RND3 MMP1 ZNF222 SEC24A RNMT PTBP2 LGALS3 SERP1
DNAJB9 TENT5A TRIB1 NUP58 CA2 NFIL3 CDKN1A JUNB CNOT2 ZC3H15 SLC25A36 CEBPA CCNL1 PMAIP1 KHDC4 RSRC2 CCN1 MDM2 ETS1 SRSF7 CLPX FOXD1 BTG2

Down-regulated or lower (129):
ABCC3, ABCC4, ADD3, AGR2, AKR1B1, AKR1B10, AKR1C3, AKR7A2, ALDH1A1, ALDH3A1, ALDH3A2, ALG6, ALOX5, ANXA4, ARL6IP5, ASPH, ATP6V0E2, B3GNT1, CA12, CALD1, CAMK2N1, CAV2, CCNA2, CCNF, CFH,
CLU, CMC4, CP, CRIP1, CRIP2, CRYZ, CSGALNACT1, CSTA, CXCL5, CYBA, DHCR24, DKK3, DLD, DPYSL2, EFEMP1, EMP3, ERLIN2, F2R, FBLN5, FCGBP, FGFR3, FGFR4, FHL1, FLNB, G6PD,
GET1, GINS1, GPD1L, GPX2, GSTA4, GTF2H5, HADH, IGFBP2, KAZN, KCNJ16, KCNMA1, LANCL1, LEPR, LIPA, MARCKSL1, MCUB, MLPH, MYCBP, NDRG3, NIPSNAP2, NOVA1, NQO1, NR3C1, NRCAM, NRP1,
NTS, NUDT11, OPN3, PBX1, PCNA, PCYOX1L, PGD, PIEZO1, PLSCR4, PNMA2, POLE2, POLR2L, PON2, PPA2, PRKAR2B, PRKCA, PRKCB, PRKDC, PRSS23, PUDP, PXMP2, PYCARD, RAP1GAP, RARRES1, RASSF2,
RBP1, RNASE4, S100A8, SCP2, SERPINE2, SLC16A4, SLC23A2, SLC4A4, SNN, SPARC, SPTSSA, ST3GAL5, STEAP1, STX7, SUCLG2, SULF1, TFF1, TM4SF1, TMEM230, TMX4, TPM1, TRIM16, TSPAN4, TSPAN6, TUBB,
UCHL1, VCAN, WWTR1, XIST

Gene list: LJP006 A549 24H-celastrol-3.33
